OTS514_A-172
Homo sapiens, Harmonizome dataset Tahoe Therapeutics Tahoe 100M Perturbation Atlas

OTS514 perturbation in A-172 cell line (Tahoe Therapeutics)

Set type: drug perturbation
Association: gene-drug perturbation associations by differential expression of gene following drug perturbation
Measurement: gene expression by RNA-seq

Increased expression (100):
- PODXL (podocalyxin like)
- DCBLD2 (discoidin, CUB and LCCL domain containing 2)
- GAPDH (glyceraldehyde-3-phosphate dehydrogenase)
- CD44 (CD44 molecule (IN blood group))
- LOX (lysyl oxidase)
- FLNA (filamin A)
- SPARC (secreted protein acidic and cysteine rich)
- THBS2 (thrombospondin 2)
- LOXL2 (lysyl oxidase like 2)
- ITGA3 (integrin subunit alpha 3)
- PLAT (plasminogen activator, tissue type)
- TRIO (trio Rho guanine nucleotide exchange factor)
- EEF1G (eukaryotic translation elongation factor 1 gamma)
- C1D (C1D nuclear receptor corepressor)
- L1CAM (L1 cell adhesion molecule)
- COL5A1 (collagen type V alpha 1 chain)
- P4HB (prolyl 4-hydroxylase subunit beta)
- FLNB (filamin B)
- PKM (pyruvate kinase M1/2)
- LDHA (lactate dehydrogenase A)
- NFE2L1 (NFE2 like bZIP transcription factor 1)
- FNDC3B (fibronectin type III domain containing 3B)
- PGK1 (phosphoglycerate kinase 1)
- NCOR2 (nuclear receptor corepressor 2)
- EEF2 (eukaryotic translation elongation factor 2)
- MYH9 (myosin heavy chain 9)
- CRIM1 (cysteine rich transmembrane BMP regulator 1)
- GLIS3 (GLIS family zinc finger 3)
- MB21D2 (Mab-21 domain containing 2)
- SEPTIN9 (septin 9)
- MYADM (myeloid associated differentiation marker)
- ITPR3 (inositol 1,4,5-trisphosphate receptor type 3)
- NAV1 (neuron navigator 1)
- ATP13A3 (ATPase 13A3)
- APP (amyloid beta precursor protein)
- TLE4 (TLE family member 4, transcriptional corepressor)
- PALM2AKAP2 (PALM2 and AKAP2 fusion)
- LAMC1 (laminin subunit gamma 1)
- MPRIP (myosin phosphatase Rho interacting protein)
- FTH1 (ferritin heavy chain 1)
- NHS (NHS actin remodeling regulator)
- LOC112694756 (uncharaterized LOC112694756)
- NUFIP2 (nuclear FMR1 interacting protein 2)
- NEK7 (NIMA related kinase 7)
- CTSB (cathepsin B)
- DIP2C (DIP2 acetate--CoA ligase C (putative))
- PDIA3 (protein disulfide isomerase family A member 3)
- EIF4G2 (eukaryotic translation initiation factor 4 gamma 2)
- AKT3 (AKT serine/threonine kinase 3)
- ANKRD36 (ankyrin repeat domain 36)
- KCMF1 (potassium channel modulatory factor 1)
- BNIP3L (BCL2 interacting protein 3 like)
- GANAB (glucosidase II alpha subunit)
- ZMIZ1 (zinc finger MIZ-type containing 1)
- ZNF207 (zinc finger protein 207)
- ARHGEF2 (Rho/Rac guanine nucleotide exchange factor 2)
- PLEC (plectin)
- DKK3 (dickkopf Wnt signaling pathway inhibitor 3)
- SPTBN1 (spectrin beta, non-erythrocytic 1)
- ERBIN (erbb2 interacting protein)
- FAT1 (FAT atypical cadherin 1)
- AUTS2 (activator of transcription and developmental regulator AUTS2)
- EXOC6B (exocyst complex component 6B)
- UAP1 (UDP-N-acetylglucosamine pyrophosphorylase 1)
- GSE1 (Gse1 coiled-coil protein)
- VAV2 (vav guanine nucleotide exchange factor 2)
- FBXL7 (F-box and leucine rich repeat protein 7)
- NCKAP1 (NCK associated protein 1)
- IGF2BP3 (insulin like growth factor 2 mRNA binding protein 3)
- RNF213 (ring finger protein 213)
- RUNX1 (RUNX family transcription factor 1)
- SPTAN1 (spectrin alpha, non-erythrocytic 1)
- PIEZO1 (piezo type mechanosensitive ion channel component 1 (Er blood group))
- DST (dystonin)
- DCAF6 (DDB1 and CUL4 associated factor 6)
- YWHAG (tyrosine 3-monooxygenase/tryptophan 5-monooxygenase activation protein gamma)
- PICALM (phosphatidylinositol binding clathrin assembly protein)
- EGLN1 (egl-9 family hypoxia inducible factor 1)
- RHOBTB3 (Rho related BTB domain containing 3)
- WWTR1 (WW domain containing transcription regulator 1)
- CAPRIN1 (cell cycle associated protein 1)
- KLF7 (KLF transcription factor 7)
- CELF1 (CUGBP Elav-like family member 1)
- NFIX (nuclear factor I X)
- PTK2 (protein tyrosine kinase 2)
- SLC38A2 (solute carrier family 38 member 2)
- FKBP10 (FKBP prolyl isomerase 10)
- DCLK2 (doublecortin like kinase 2)
- COL8A1 (collagen type VIII alpha 1 chain)
- NAV2 (neuron navigator 2)
- SMYD3 (SET and MYND domain containing 3)
- PHLDA1 (pleckstrin homology like domain family A member 1)
- LENG8 (leukocyte receptor cluster member 8)
- IQSEC1 (IQ motif and Sec7 domain ArfGEF 1)
- TENT4A (terminal nucleotidyltransferase 4A)
- TGFB1 (transforming growth factor beta 1)
- LRRFIP2 (LRR binding FLII interacting protein 2)
- WAC (WW domain containing adaptor with coiled-coil)
- RRM2 (ribonucleotide reductase regulatory subunit M2)
- HDAC9 (histone deacetylase 9)

Decreased expression (100):
- VIM (vimentin)
- TMSB10 (thymosin beta 10)
- AKAP12 (A-kinase anchoring protein 12)
- HSPA5 (heat shock protein family A (Hsp70) member 5)
- IGFBP3 (insulin like growth factor binding protein 3)
- PTMA (prothymosin alpha)
- AHNAK (AHNAK nucleoprotein)
- HSP90B1 (heat shock protein 90 beta family member 1)
- S100A10 (S100 calcium binding protein A10)
- TPM4 (tropomyosin 4)
- CANX (calnexin)
- ZFP36L1 (ZFP36 like 1 zinc finger CCCH-type)
- CSTB (cystatin B)
- ADAMTS6 (ADAM metallopeptidase with thrombospondin type 1 motif 6)
- IFIT3 (interferon induced protein with tetratricopeptide repeats 3)
- LMNA (lamin A/C)
- B2M (beta-2-microglobulin)
- S100A6 (S100 calcium binding protein A6)
- DIRAS3 (DIRAS family GTPase 3)
- CALM2 (calmodulin 2)
- IFIT2 (interferon induced protein with tetratricopeptide repeats 2)
- HSP90AB1 (heat shock protein 90 alpha family class B member 1)
- SUCNR1 (succinate receptor 1)
- FTL (ferritin light chain)
- TAX1BP1 (Tax1 binding protein 1)
- CDC42EP3 (CDC42 effector protein 3)
- CENPF (centromere protein F)
- TMSB4X (thymosin beta 4 X-linked)
- DLG1 (discs large MAGUK scaffold protein 1)
- LRRFIP1 (LRR binding FLII interacting protein 1)
- SLC38A1 (solute carrier family 38 member 1)
- LIMS1 (LIM zinc finger domain containing 1)
- MARCKS (myristoylated alanine rich protein kinase C substrate)
- SEPTIN7 (septin 7)
- PJA2 (praja ring finger ubiquitin ligase 2)
- ARL6IP1 (ARL6 interacting reticulophagy regulator 1)
- PARP14 (poly(ADP-ribose) polymerase family member 14)
- INSIG1 (insulin induced gene 1)
- ERRFI1 (ERBB receptor feedback inhibitor 1)
- CALM1 (calmodulin 1)
- SAMD9 (sterile alpha motif domain containing 9)
- HLA-B (major histocompatibility complex, class I, B)
- GOLGB1 (golgin B1)
- TPT1 (tumor protein, translationally-controlled 1)
- RRBP1 (ribosome binding protein 1)
- SEC61G (SEC61 translocon subunit gamma)
- MAP1B (microtubule associated protein 1B)
- RPS24 (ribosomal protein S24)
- SH3KBP1 (SH3 domain containing kinase binding protein 1)
- RABGEF1 (RAB guanine nucleotide exchange factor 1)
- YWHAZ (tyrosine 3-monooxygenase/tryptophan 5-monooxygenase activation protein zeta)
- IRF2BP2 (interferon regulatory factor 2 binding protein 2)
- ENO1 (enolase 1)
- GARS1 (glycyl-tRNA synthetase 1)
- LRRC17 (leucine rich repeat containing 17)
- P4HA2 (prolyl 4-hydroxylase subunit alpha 2)
- PDIA6 (protein disulfide isomerase family A member 6)
- SORBS2 (sorbin and SH3 domain containing 2)
- GBE1 (1,4-alpha-glucan branching enzyme 1)
- RPS19 (ribosomal protein S19)
- ARID4B (AT-rich interaction domain 4B)
- FN1 (fibronectin 1)
- ISG15 (ISG15 ubiquitin like modifier)
- BTG1 (BTG anti-proliferation factor 1)
- GOLGA4 (golgin A4)
- IFIH1 (interferon induced with helicase C domain 1)
- E2F7 (E2F transcription factor 7)
- ZMYND8 (zinc finger MYND-type containing 8)
- PSMA7 (proteasome 20S subunit alpha 7)
- RPS8 (ribosomal protein S8)
- MXI1 (MAX interactor 1, dimerization protein)
- IL7R (interleukin 7 receptor)
- FLT1 (fms related receptor tyrosine kinase 1)
- IFITM3 (interferon induced transmembrane protein 3)
- TAGLN2 (transgelin 2)
- RNF168 (ring finger protein 168)
- ELL2 (elongation factor for RNA polymerase II 2)
- HILPDA (hypoxia inducible lipid droplet associated)
- CALD1 (caldesmon 1)
- HSPA9 (heat shock protein family A (Hsp70) member 9)
- RPL37A (ribosomal protein L37a)
- ANKIB1 (ankyrin repeat and IBR domain containing 1)
- UBC (ubiquitin C)
- ARPC2 (actin related protein 2/3 complex subunit 2)
- ABI3BP (ABI family member 3 binding protein)
- KRT81 (keratin 81)
- MX2 (MX dynamin like GTPase 2)
- IFI16 (interferon gamma inducible protein 16)
- AFF4 (ALF transcription elongation factor 4)
- IFI6 (interferon alpha inducible protein 6)
- HSPB1 (heat shock protein family B (small) member 1)
- CBX3 (chromobox 3)
- SERPINE2 (serpin family E member 2)
- POTEF (POTE ankyrin domain family member F)
- RPL31 (ribosomal protein L31)
- S100A11 (S100 calcium binding protein A11)
- PDE4D (phosphodiesterase 4D)
- P4HA1 (prolyl 4-hydroxylase subunit alpha 1)
- RPL34 (ribosomal protein L34)
- ATP1B1 (ATPase Na+/K+ transporting subunit beta 1)
